Organism: Homo sapiens
Source: Harmonizome dataset Carcinogenome Chemical Perturbation Carcinogenicity Signatures
Set type: small molecule perturbation
Association: gene-small molecule perturbation associations by differential expression of gene following small molecule perturbation
Measurement: gene expression by L1000 assay

Increased expression (36):
- GSTZ1 (glutathione S-transferase zeta 1)
- HERC6 (HECT and RLD domain containing E3 ubiquitin protein ligase family member 6)
- C2CD2 (C2 calcium dependent domain containing 2)
- LCN2 (lipocalin 2)
- EPHB2 (EPH receptor B2)
- HMOX1 (heme oxygenase 1)
- NUDT9 (nudix hydrolase 9)
- NR1H2 (nuclear receptor subfamily 1 group H member 2)
- NMU (neuromedin U)
- LYN (LYN proto-oncogene, Src family tyrosine kinase)
- P4HTM (prolyl 4-hydroxylase, transmembrane)
- MYC (MYC proto-oncogene, bHLH transcription factor)
- TEX10 (testis expressed 10)
- UGDH (UDP-glucose 6-dehydrogenase)
- ABCB6 (ATP binding cassette subfamily B member 6 (LAN blood group))
- MELK (maternal embryonic leucine zipper kinase)
- PEX11A (peroxisomal biogenesis factor 11 alpha)
- JADE2 (jade family PHD finger 2)
- INPP1 (inositol polyphosphate-1-phosphatase)
- KLHL9 (kelch like family member 9)
- VAT1 (vesicle amine transport 1)
- VGLL4 (vestigial like family member 4)
- TXNRD1 (thioredoxin reductase 1)
- RNF167 (ring finger protein 167)
- RFNG (RFNG O-fucosylpeptide 3-beta-N-acetylglucosaminyltransferase)
- PLSCR3 (phospholipid scramblase 3)
- NOSIP (nitric oxide synthase interacting protein)
- ZNF589 (zinc finger protein 589)
- ADH5 (alcohol dehydrogenase 5 (class III), chi polypeptide)
- ERP29 (endoplasmic reticulum protein 29)
- THOP1 (thimet oligopeptidase 1)
- CBR1 (carbonyl reductase 1)
- CYCS (cytochrome c, somatic)
- LANCL2 (LanC like glutathione S-transferase 2)
- CYB561D2 (cytochrome b561 family member D2)
- LEFTY1 (left-right determination factor 1)

Decreased expression (34):
- HMGCS1 (3-hydroxy-3-methylglutaryl-CoA synthase 1)
- NT5DC2 (5'-nucleotidase domain containing 2)
- DNM1L (dynamin 1L)
- IARS2 (isoleucyl-tRNA synthetase 2, mitochondrial)
- CCNB1 (cyclin B1)
- PPP2R3C (protein phosphatase 2 regulatory subunit B''gamma)
- CCNB2 (cyclin B2)
- ACOT9 (acyl-CoA thioesterase 9)
- DHRS7 (dehydrogenase/reductase 7)
- PCNA (proliferating cell nuclear antigen)
- P4HA2 (prolyl 4-hydroxylase subunit alpha 2)
- ECT2 (epithelial cell transforming 2)
- OXA1L (OXA1L mitochondrial inner membrane insertase)
- TTC33 (tetratricopeptide repeat domain 33)
- LCP2 (lymphocyte cytosolic protein 2)
- RPGR (retinitis pigmentosa GTPase regulator)
- TENM1 (teneurin transmembrane protein 1)
- ACTL6A (actin like 6A)
- ST8SIA4 (ST8 alpha-N-acetyl-neuraminide alpha-2,8-sialyltransferase 4)
- PHEX (phosphate regulating endopeptidase X-linked)
- FCGR1A (Fc gamma receptor Ia)
- FBXO5 (F-box protein 5)
- COXFA4L2 (cytochrome c oxidase hypoxia associated subunit FA4L2)
- PDK4 (pyruvate dehydrogenase kinase 4)
- STARD8 (StAR related lipid transfer domain containing 8)
- SDC2 (syndecan 2)
- NAIP (NLR family apoptosis inhibitory protein)
- SCN3A (sodium voltage-gated channel alpha subunit 3)
- MACIR (macrophage immunometabolism regulator)
- RECQL (RecQ like helicase)
- KCNK7 (potassium two pore domain channel subfamily K member 7)
- FCGR2A (Fc gamma receptor IIa)
- DEPP1 (DEPP autophagy regulator 1)
- LOC124905743 (low affinity immunoglobulin gamma Fc region receptor III-B)

Set: CRCGN011_HEPG2_24H:M19
sodium (e)-2-[4-(dimethylamino)phenyl]diazenesulfonate 21.71 um perturbation at 24 h in HEPG2 (Carcinogenome)
